GSE120370_0_v_6_thrombin_mouse
Mus musculus (genes given as human orthologs), Harmonizome dataset RummaGEO Drug Perturbation Signatures

kpc par1 ko8 control strain c57bl/6 kras g12d trp53 r172h elas creer f2r ko 24h vehicle pancreatic ductal adenocarcinoma cell line vs kpc par1 ko1 thrombin strain c57bl/6 kras g12d trp53 r172h elas creer f2r ko 24h 1u/ml pancreatic ductal adenocarcinoma cell line (RummaGEO, )

Study: GSE120370
Link: https://rummageo.com/term-search?q=GSE120370
Set type: drug perturbation
Association: gene-drug perturbation associations by differential expression of gene following drug perturbation
Measurement: gene expression by RNA-seq

Increased expression (993):
AACS, ABCA5, ABCB10, ABCB7, ABCD3, ABCF1, ABHD12, ABHD13, ACAN, ACBD5, ACOT9, ACSL3, ACSL4, ADAM23, ADAMTS18, ADCYAP1, ADD2, ADD3, ADGRA3, ADGRB2, ADGRF5, ADGRG2, ADIPOR2, AFAP1, AFF2,
AFM, AFP, AGA, AGO4, AIFM1, AKR1B1, ALDH2, ALG13, ALG5, ALPL, AMDHD1, AMER1, AMOT, ANAPC15, ANAPC4, ANGPT2, ANGPTL4, ANKIB1, ANKRD1, ANKRD13A, ANKRD29, ANKRD37, ANKRD6, ANKS4B, ANO10,
ANXA10, ANXA3, AP1AR, AP1S2, AP2A2, APEX2, APOB, APOOL, AQP5, ARB2A, ARCN1, ARFGEF3, ARFIP1, ARHGAP10, ARHGAP29, ARHGAP40, ARHGEF16, ARHGEF28, ARHGEF5, ARHGEF9, ARL4C, ARPC5, ARPIN, ASAH1, ASH2L,
ASIC1, ASTN2, ATG4A, ATL2, ATP11A, ATP1B3, ATP2C1, ATP6AP1, ATP6AP2, ATP6V0E2, ATP6V1C1, ATRX, ATXN10, AVL9, AZGP1, B3GALNT1, BAALC, BARD1, BCAR3, BDNF, BEND4, BIRC6, BKGD, BLM, BMAL2,
BMP2K, BNIP3, BOD1L1, BPNT1, BRCA2, BSN, BST1, BTBD3, C11orf58, C1GALT1, C1GALT1C1, C1RL, C4orf54, CA12, CA2, CABLES1, CACNA1A, CACNG7, CADM1, CALM2, CALU, CAPN2, CAPZA2, CASK, CAV1,
CAV2, CBS, CBX3, CC2D2A, CCDC136, CCDC9B, CCL17, CCN1, CCNE2, CCNI, CCT5, CCT7, CD24, CD53, CD68, CDC25A, CDC5L, CDC7, CDH23, CDH6, CDHR2, CDHR5, CDK16, CDKL5, CDR2,
CECR2, CELF2, CENPC, CEP43, CEP57, CERS5, CFAP144, CFB, CFDP1, CFI, CGNL1, CHIC1, CHML, CHMP3, CHN2, CHP1, CHRNB1, CIDEC, CKAP5, CLCC1, CLDN18, CLDN2, CLK3, CMAS, CMC1,
CMTM4, CMTM6, CNEP1R1, CNTNAP5, COL4A6, COL6A2, COPB1, COPB2, COPRS, COPS3, COX4I1, CPN1, CRACR2A, CRB3, CROT, CRYZ, CSGALNACT2, CTF1, CTHRC1, CTPS2, CTSC, CTSD, CTSL, CTTNBP2NL, CUL4A,
CUL4B, CWC15, CYB5A, CYB5B, CYLD, CYP2R1, CYP2S1, CYP51A1, CYS1, DAB2, DAPK1, DARS2, DBF4, DCLK2, DCUN1D1, DDAH1, DDHD2, DDIT4L, DDX17, DDX6, DEGS1, DENND1C, DENND2C, DENND5A, DENND5B,
DEPDC7, DGKQ, DIAPH2, DIPK1A, DIS3L, DIXDC1, DLAT, DLG3, DMXL2, DNAH14, DNAJB1, DNAJB4, DNAJC13, DOCK6, DOCK8, DPY30, DSC2, DUSP9, DUT, DYNC1I2, DYNLT3, DZIP1L, EBF4, EDA, EFCAB3,
EFEMP1, EFNA1, EFNA5, EGLN1, EI24, EIF2S3, EIF3B, EIF3F, EIF3L, ELL2, ELOVL4, ELOVL5, EML4, ENO2, ENPEP, ENTPD2, EOGT, EPAS1, EPHA4, EPM2AIP1, EPS8L1, ERC2, ERI1, ETFA, ETNK1,
EXOC1, EXOC6B, EXOSC8, EZH2, EZR, FAM120B, FAM149A, FAM169A, FAM171A1, FAM220A, FAM3C, FAM50A, FAM76B, FANCB, FAR1, FAXC, FBLN2, FBXL5, FBXO24, FBXO4, FCGRT, FEM1B, FEZ2, FGD1, FGD3,
FGFBP1, FGFR1, FGFR2, FHDC1, FHOD3, FKBP1A, FKBP4, FKBP5, FKBP9, FLNA, FLYWCH1, FMR1, FN1, FNDC4, FOXJ2, FOXO4, FRAS1, FRAT2, FRMD5, FSD1L, FUNDC1, FUS, FZD3, FZD4, FZR1,
GAB1, GAB2, GABBR1, GABRE, GALNT15, GBA1, GBE1, GC, GCA, GCK, GCLM, GCNT3, GFOD2, GFRA1, GHRL, GIMAP8, GIMD1, GIPC2, GJB4, GJD3, GLA, GLB1, GLMN, GLO1, GLOD5,
GLRX3, GLT1D1, GLUD1, GM2A, GMFG, GNB1, GNL3L, GNPDA2, GOLGA4, GOLIM4, GPA33, GPATCH11, GPKOW, GPM6B, GPR137B, GPR162, GPR173, GPR39, GPRASP1, GRAMD2A, GSR, GTF2H5, GTSF1, GUCY1A2, GUSB,
GYG1, HACD3, HAGHL, HAP1, HCCS, HCN2, HDAC9, HDGFL2, HEATR5A, HEBP1, HERC3, HERPUD2, HGSNAT, HIBADH, HKDC1, HMGCLL1, HMGN3, HMGXB4, HNRNPH2, HOMER2, HPGD, HPRT1, HSD17B4, HSF4, HSPB1,
HSPB6, HTATSF1, HTRA1, HUWE1, HYCC1, IBTK, ID2, IDE, IDH2, IDO1, IDO2, IDS, IDUA, IFIT2, IFT140, IFT46, IGSF10, IGSF23, IGSF5, IGSF6, IKBKG, IKZF2, IL17RE, IL5RA, ILF2,
ILRUN, IMMT, INPP5F, INPP5J, IRAK1, IRX5, ISM1, ITFG1, ITGB1, ITPR2, ITPRIPL2, IVL, JAK2, JPT2, KANK1, KCNAB1, KCNH2, KCNN3, KCNU1, KDELR3, KDM6A, KHDC4, KIAA0232, KIF1A, KIF26B,
KIF5C, KIRREL3, KLF15, KLHDC2, KLHDC4, KLHL2, KLHL23, KLHL32, KLHL7, KLHL8, KRT7, LAMP1, LAMP2, LAP3, LARGE1, LAS1L, LCLAT1, LDAF1, LDHD, LGALS1, LGALSL, LIFR, LIMD1, LOC728743, LOXL1,
LPIN2, LPL, LRRC1, LRTM2, LSM2, LSM6, LSM8, LSP1, LTBP1, LTK, LY6E, LY75, LYNX1, LYST, MAD2L1, MAGED2, MAMLD1, MANEA, MAOA, MAOB, MAP2K1, MAP3K13, MAP3K9, MAP4, MAP4K3,
MAP6, MAP7D2, MAPK6, MAPKAPK3, MARCHF4, MARCKS, MBTPS2, MCCC2, MCM6, MCTS1, ME1, ME2, MED14, MED17, MEFV, MEIS2, MEMO1, MEST, METTL9, MGAT3, MIA3, MID1IP1, MKLN1, MMD, MMGT1,
MMP24, MMUT, MOB1A, MORC4, MOSPD1, MOSPD2, MPC1, MPDZ, MPHOSPH6, MPHOSPH9, MPND, MPV17L, MPZL2, MPZL3, MRAS, MRE11, MREG, MRI1, MRPL51, MSANTD4, MSH2, MSH6, MSL3, MSLN, MSN,
MTM1, MTMR1, MTMR2, MTMR7, MTO1, MTPN, MTUS1, MVB12B, MYO5A, MYO5C, MYO6, MYO9A, N4BP2, NAA10, NABP1, NADK2, NAV1, NCALD, NCAPD3, NCOA7, NDUFC2, NEDD4, NELL2, NEO1, NEURL1,
NEXMIF, NIPAL1, NIPAL2, NKX2-3, NMNAT2, NMT2, NOL4, NONO, NOTCH3, NPNT, NPTN, NPTXR, NQO1, NRG4, NRK, NSD2, NSDHL, NSMCE1, NSMCE3, NSMCE4A, NT5E, NTN4, NUDT12, NUDT3, OCLN,
OCRL, OGT, OLFML2B, OMD, OPTN, OSR2, OXSR1, PAFAH1B2, PALLD, PALMD, PALS2, PAMR1, PANK1, PAQR5, PAQR9, PARD6G, PARP3, PARVB, PBDC1, PCNX4, PCOLCE2, PDE6B, PDGFB, PDHA1, PDK1,
PDK3, PDXP, PDZD11, PEBP1, PFKFB3, PFN2, PGAP4, PGM1, PGRMC1, PHKA1, PHKA2, PHYHD1, PIK3CB, PIM1, PJA1, PLA1A, PLAT, PLCD1, PLCE1, PLCL2, PLCXD2, PLEKHA3, PLIN3, PLIN4, PLLP,
PLS1, POLR2B, PPM1B, PPM1J, PPP1R26, PPP1R9A, PPP2R2D, PPP2R3A, PRDM16, PRDX4, PRDX5, PREPL, PRKAA2, PRKAG2, PRKAR2A, PRKX, PROC, PROM1, PRPS1, PRPS2, PRSS35, PRUNE2, PRXL2A, PSMA1, PSMA4,
PSMD1, PSMD10, PSMD14, PSMD4, PSMD7, PTK2, PTP4A1, PTPN11, PTPN9, PTPRD, PTPRM, PTPRR, PTTG1, PWWP3B, PXYLP1, PYGL, R3HDML, RAB11A, RAB11FIP5, RAB12, RAB31, RAB5B, RAB6B, RAB9A, RABGEF1,
RAD54L2, RAI2, RAMAC, RAP2C, RAPGEF5, RASGEF1A, RASGRP3, RASSF2, RBAK, RBBP7, RBL2, RBM3, RBMX2, RBP4, RBPMS2, RCN2, RDH10, REC114, REM2, RFK, RGN, RHEB, RHEBL1, RHOA, RHOBTB3,
RIMKLA, RIPOR2, RLIM, RNASEH2A, RNF10, RNF115, RNF123, RNF128, RNF157, RNF6, RNF8, RORA, RP2, RP9, RPIA, RPS15A, RPS4X, RRAGD, RRAS2, RSU1, RUNDC3B, RYK, S100A16, S100A6, SACK1F,
SACM1L, SAMHD1, SBF2, SCAMP5, SCCPDH, SCNN1B, SCOC, SDC3, SEC23IP, SEL1L3, SELENOP, SEM1, SEMA3E, SEMA4A, SEMA6B, SENP1, SEPHS2, SERINC1, SERPINA7, SERPINH1, SFXN5, SGK3, SGMS2, SH3BGRL, SH3TC1,
SHANK2, SHH, SHISA4, SHROOM2, SHTN1, SIM2, SIN3B, SLAIN1, SLAMF9, SLC10A2, SLC12A1, SLC16A10, SLC16A11, SLC16A13, SLC16A2, SLC17A5, SLC1A3, SLC22A4, SLC25A14, SLC25A40, SLC25A45, SLC25A5, SLC26A1, SLC33A1, SLC35B4,
SLC35F5, SLC38A3, SLC40A1, SLC41A2, SLC48A1, SLC4A4, SLC4A9, SLC6A8, SLC71A1, SLC7A3, SLC7A8, SLC9A6, SLC9A7, SLIT3, SMARCA1, SMARCD3, SMC1A, SMG1, SMIM30, SMIM7, SMS, SNX14, SNX2, SNX25, SNX7,
SNX9, SOAT1, SPACA7, SPG21, SPP1, SPRYD3, SPSB4, SQOR, SRD5A3, SRGAP3, SRPRA, SRRM2, SRSF3, SRXN1, SSBP2, SSPN, SSR3, ST13, ST8SIA6, STAG2, STEEP1, STK38L, STT3A, STXBP5, STYK1,
SUCLG2, SUGCT, SUGP2, SULF1, SUMF1, SUOX, SUPT3H, SUSD1, SUV39H1, SV2C, SYAP1, SYCE2, SYNGR1, SYT16, SYT8, SYTL2, SYTL5, TAB1, TACC1, TAF1, TAFAZZIN, TAMM41, TBC1D2, TBC1D4, TCEAL9,
TCHH, TCIM, TCP1, TCP11L1, TEX2, TFCP2L1, TFDP1, TFF1, TGFBR2, THSD4, THSD7A, TIGIT, TIPIN, TLR5, TM2D1, TM4SF1, TM4SF4, TMED2, TMEFF1, TMEM102, TMEM106B, TMEM117, TMEM135, TMEM150C, TMEM156,
TMEM163, TMEM165, TMEM184C, TMEM266, TMEM271, TMEM41B, TMEM63B, TMEM65, TMEM86A, TMF1, TMOD2, TMOD3, TMTC1, TNFAIP8, TNFRSF21, TNIK, TNRC18, TOPBP1, TPD52L1, TPD52L2, TPK1, TPM1, TPM4, TRAPPC2, TRAPPC4,
TRIM24, TRIM39, TRIM68, TSKU, TSLIG3A, TSPAN11, TSPAN2, TSPAN3, TSPAN7, TSPOAP1, TSPYL2, TTBK2, TTC27, TTC36, TTC9, TTLL10, TUBB3, TUBB4A, TWF1, TWSG1, UBE2A, UBE2D1, UBE2I, UBQLN2, UCHL1,
UFSP2, UGCG, UGDH, ULK2, UNC13C, UNC13D, UQCRC2, USO1, USP12, USP28, USP47, USP9X, VBP1, VPS26B, VPS29, VPS35, VPS4A, VSIG1, VSTM5, WASHC2C, WASHC5, XIAP, XK, XRN1, YBX1,
YES1, YIPF4, YWHAH, ZBTB47, ZDHHC3, ZDHHC9, ZFAND2A, ZFP57, ZFYVE16, ZMAT1, ZNF182, ZNF185, ZNF22, ZNF318, ZNF483, ZNF512, ZNF775, ZWILCH

Decreased expression (870):
TCF7L2, CCSER2, DRC3, DNAJC27, RTKN, CRYZL1, PITPNM3, KCNJ11, DUSP18, PNPLA7, KITLG, CFLAR, NOXA1, PENK, CDADC1, MCF2L, SORCS2, KAT6B, RCBTB1, RASEF, OTOP3, IFI27L2, STARD9, DCP1A, CHST15,
BBS1, KIDINS220, HIF1AN, SMOC1, RGS14, NOD1, DNAJC10, DHTKD1, RANBP6, ZCCHC24, LIMD2, ATG14, PSD, USP22, TSPAN12, DUOX2, PFKP, TXNDC12, GLP2R, POFUT1, LCN2, IL1RAP, NEURL3, FLT4, DNAL1,
STEAP4, CXCL12, EEF2KMT, SUSD6, IGF2BP1, LPAR1, CTNND1, EPB41L2, CHST1, DPY19L3, CCDC125, DPYSL3, IFIH1, AGER, RCAN1, MXRA8, RNF24, ADAMTS12, LYN, TLR3, PCDH9, ETV6, LCOR, BMPER, NSD1,
KLHL24, AAK1, NT5C2, RALGPS2, NARF, PKDCC, PTRH2, QTGAL, CTSZ, RGS4, CCDC39, FAM114A2, NR2F1, PHF23, LAMB1, CBR1, ARHGAP33, CEP68, CDH5, TRAF3IP2, NEMP1, UBE2L3, TGDS, RAP2A, RAB27A,
PARP14, BRIP1, NCBP2, IFFO2, NFKB1, B4GALNT1, USP46, GLYR1, C5orf34, ASXL1, CCDC163, TMTC3, PRSS23, ATP1A1, BFAR, USP43, DUS1L, ANKRD28, CPSF7, SALL2, SPINT2, HEG1, TNS2, TMTC2, FLRT3,
TPCN1, TLCD2, SMAP2, TANC1, SERTAD4, IQCK, CXADR, G3BP1, PDCD4, KYAT3, RIGI, NEDD9, PIP4P2, IGF2BP2, FAM151B, TP53BP1, JADE2, BLMH, PRKCA, GPR176, TGFBR3, ECD, HMBOX1, FADS6, GANAB,
ANKFY1, RIPPLY3, STAT1, DENND2A, PNRC1, ARHGEF3, ATP5PF, SPATA22, LAMC2, PARP12, DCAF8, APBB3, ERICH2, CBLB, TGFBRAP1, STARD13, USP49, MBNL2, NF1, SLC43A3, LY9, GLT8D1, KLHDC7A, TNRC6C, RBFOX2,
ABHD2, DGKA, GARRE1, B4GALNT3, ALG2, TNIP1, CLMN, SERINC5, GPR153, MKS1, MAFG, KHDC3L, YBEY, THBS3, SERTAD2, DEPTOR, TMPRSS2, AEBP1, IRS1, TRH, AHR, PTPRJ, SEC11C, BCL2L11, SCRN1,
SLC22A23, CNKSR3, ENO3, INVS, DPY19L1, CD38, SEL1L, GRIP1, NUDT16L1, ZNF672, RNF152, PPT1, PDXDC1, IFNGR2, TMEM128, HS2ST1, TUBA8, SPRED2, CAP1, APLP2, PCYT1B, GGACT, BAZ2A, CXCL16, CCDC28A,
SAAL1, WLS, ABCC5, MYCN, COLGALT1, SMURF2, MEDAG, FZD5, TMEM144, GRHL3, DNAJC28, ATP8A1, NBR1, COL8A1, JADE1, CDIP1, ASPA, ST3GAL3, ATP9A, MGAT4A, CDH2, SYNRG, AK3, IL1R1, INPP1,
TRIM14, AHSG, PPP1R1B, ITGB5, NCKAP5, CBX8, GAA, CX3CL1, NEDD4L, SPNS2, SEMA3C, YPEL4, SEPTIN9, PIK3AP1, NDRG3, TMX2, WIPI1, ZC3H7A, MEGF10, GFRA2, ANXA6, BCHE, RHOJ, ST6GALNAC2, ZNF18,
GMDS, APELA, ZNF239, KCNAB2, SMPD4, SHISA2, QNG1, TLR2, LTN1, SEC14L1, ITGB4, DSEL, TTLL3, SIL1, MSRB2, MOB3C, LRIG3, NHSL1, CDK14, CDK12, IRF9, SON, CERS6, S100B, TPD52,
ENPP2, TLR1, SLCO2A1, FAM3D, ISLR2, CNNM2, PDE4B, DTX4, HR, ITPRID2, NSMAF, LITAF, NFIB, ABR, GDA, RFC4, PMM2, LBHD1, PAK1, WDR35, CWC25, MRTFB, YOD1, ST6GAL1, YEATS2,
RERE, NQO2, CYBC1, SYT13, MALT1, PPARGC1A, CSF2, OTUD7B, SSBP3, TMEM44, STRA6, EPN2, CCNL2, FLT1, LPAR6, CPNE8, CCNT2, IL10RB, PPP4R4, PPIC, BTBD6, CCDC57, HELZ2, WNK4, FETUB,
CD82, CRY2, PRDM11, SH2D6, KLF7, ELAPOR1, GFRA4, GTF3C5, PROSER2, ADRA1B, GNAI1, ATXN1, PPP1R7, SAV1, GJA1, IGF2BP3, RAP1GAP2, ADAMTS7, MKRN3, NPY4R, TMEM176A, RDH5, IL34, SLC17A9, APIP,
VDR, MED1, ABCA1, TNFRSF1B, ACSL1, IFT38, CDH17, CYB561, SLC27A1, SPINK4, TLN2, SLC39A9, ARSI, SACK1G, AMPD1, NR1I2, CFAP410, SEMA4C, SMG7, ARL16, CACNA1H, HP1BP3, CD14, BRWD1, CHCHD5,
ORAI2, ALYREF, MARVELD3, TTC4, GON7, GGCT, DIAPH1, TENM4, ETFB, UNC5A, TMEM39A, PPP1R3C, SORL1, NOL4L, AKAP13, PDXK, IL6ST, ZDBF2, RBM4, NFKBIZ, RBP1, STAT3, PADI1, TMEM260, ETV5,
POU2F2, ZNF618, HHAT, ATG12, TNFSF13, HIF3A, MSI1, PPFIBP2, B4GALT4, JUP, MFSD6, CSF1, PDE3B, OPLAH, CLIC6, PPARGC1B, C12orf75, ESYT2, SIK3, IGFBP2, DENND6A, MTURN, CFAP141, SEMA4G, TMC4,
ABLIM1, HSPA13, SFI1, MEOX2, MYBPHL, ANGPTL2, HDAC1, USF3, TIMP2, CCDC88C, MAML2, AGGF1, STOX2, GBF1, LRIG1, SLC66A2, LANCL3, HEXD, UBAC2, RASAL1, AIG1, SOX9, MEGF6, MRPS5, BTG2,
CTSH, SCARA5, TMEM178A, FST, C19orf47, EPB41, MAPK12, SHF, STK24, PRKAR1A, AGBL2, NOSTRIN, ZMYND15, CARHSP1, DRAM1, ANK2, PPP1R12B, DGCR2, NAV3, TMEM106A, CD47, AIM2, AP5M1, KDM5B, ACVR1B,
RABL3, ELK4, FGF1, RARB, ALG9, ETV1, CEP19, FGD6, BAIAP2, NEK9, DNMT3A, ADAMTS9, RETREG3, HLCS, TTC3, CYBRD1, PLCB1, FAM13A, EHF, COL12A1, TLR4, MAN2A1, UNC13A, PAG1, ELF3,
SLC12A2, TMEM216, IFT56, WDPCP, ATP2B4, DENND1B, MAP2, ACE, SYNJ2, TCP11L2, SLC16A6, CPLX2, KRTCAP3, RIN2, DIRAS2, MAPK1, BACE2, PARP4, TNNT2, ABL2, FMNL2, CYP27A1, VEGFC, CLK1, NECTIN3,
MBOAT2, TENM1, EPB41L4A, HID1, PABPC5, BMP1, XAF1, METTL14, ECE1, MFAP3, HSPA2, SLC35E2B, ERMP1, CDCP1, KIAA0040, GGCX, ATP5PO, DTX3L, CYP1B1, MAP3K15, LTBP3, IL33, DTX1, IRAG2, PAX9,
RASGRF1, COL20A1, FAM168B, TRIM55, SLC44A3, POFUT4, PMAIP1, ARRB1, SPIDR, RECK, ZC3HAV1, SP2, RFX3, COL11A2, AOX1, CDK6, NREP, KCNN4, ITGB8, IFI35, SLC9A9, GDPD5, SPATS2L, C1orf159, ADGRL2,
COL4A5, FNBP1, ZC3H12A, PILRA, VANGL2, SLCO3A1, PLA2G7, MAN1C1, GCNT2, IFNAR2, BAIAP2L1, RBM43, PKP2, ZHX1, MRPL38, PAPSS2, DUOXA2, RNF213, DKK3, NDRG2, FUT8, SYNE1, BZW2, HECA, DHRS3,
TFG, CDK19, TMEM181, ABTB2, EPHA7, SETD7, HMGCS2, RAB2B, IPO5, SH3KBP1, KCNH1, RGS2, QSOX2, NBAS, GSK3B, WDR12, HNF4G, CREBBP, APMAP, CREB3L1, HPS5, ARID5A, POGK, GSAP, FXYD5,
RAB38, MAN1A1, ZNF23, ENPP1, BPIFB6, TMC7, TRPA1, TRIB2, DOCK4, ARHGAP18, TSPYL1, ALDH1A3, PIRT, PLEKHA4, AMZ2, RDM1, FLCN, SLC26A2, UBN1, AIRIM, RTP4, INPP4B, MBTD1, ASPSCR1, ACOX1,
ZFHX4, TMEM67, ARL6, ACRBP, SGPP2, ASB1, NRIP2, SLC20A1, C6orf132, IGFBP5, APOA1, GDE1, PPM1F, BAZ2B, TXNDC16, IRAK2, PELI1, DENND11, SLC19A1, LYRM7, WDR31, DSPP, NRIP1, PALM2AKAP2, SCN5A,
ABCG2, MYLIP, FFAR4, SDCBP, RGS17, ARRB2, CHSY3, MKNK1, CCDC138, LURAP1L, WDR25, RPTOR, CHDH, SRL, COQ6, DNASE1, CPD, SYNM, ADAM17, FERMT1, ELP3, INO80D, PLK2, DNMBP, KYAT1,
IFT172, PIK3C2B, MGAT5, PKHD1L1, DOCK9, ENGASE, TM9SF2, BICC1, KNOP1, RFFL, TNFSF4, NCMAP, B4GALT1, CPE, PPP1R3B, CIDEA, CSF3, XKR6, CRKL, SOX12, SAP18, YPEL1, ARAP3, KIF21A, FAF2,
CD44, PCK2, DSG2, LMAN2L, WASF1, ITM2B, ADAMTS15, AHCYL2, PIM2, TULP2, ALDH6A1, SLMAP, ENC1, CLIC4, LAMA4, CCDC191, ITIH5, TBKBP1, TBCCD1, OPHN1, SFXN1, CSNK1D, LSG1, CSRP1, PRR5L,
FRMD4B, MUC4, PGC, ZNRF2, CLYBL, ZNF346, PARP9, IFT80, TSPAN13, SERPINA10, SPEF1, ATP1B1, ARL4A, SLC38A9, FUCA2, ADCY9, HBS1L, TGFBR3L, SORT1, GSDMD, CP, IFNAR1, SHFL, APPL2, HEXB,
C1orf50, PER2, ATP2A3, MAB21L3, IL22RA1, SF3A1, IRF8, TCF7, ST6GALNAC4, AASS, LMLN, TNFAIP2, NID1, LRP1, SLCO4A1, CYB5D1, CTSO, VDAC2, ALPK1, XTBD1, MAP3K1, POLR3GL, BRD3, CEP20, TGM2,
ALCAM, MPZL1, DLG4, NCOA3, PROKR1, FBXL20, RTL6, LIX1L, IRAK3, CA13, SERPINB12, OGFOD3, ACIN1, LBP, GPRC5B, MBNL1, UGGT1, MUC5B, LGALS3BP, ADRA2A, ADGRG6, RETREG1, SRP68, BRD8, PRSS12,
PDE6A, XPR1, HPSE, SLC12A6, MACO1, GXYLT2, CPT1C, ZFP41, SCML2, PGAP3, PCDH1, ABCC8, PTGS1, APP, USP25, HHEX, FBXO32, TAP2, C9orf152, TXNIP
